Gene list: A549 ROSCOVITINE 10NM 24H
Species: Homo sapiens
Database: Enrichr library Sciplex Drug Perturbation Signatures 2025
Set type: genes differentially expressed after treatment with a drug or compound
Resource: https://jaspar.elixir.no/

Up-regulated or higher (500):
GGA2 LDLR MYCBP2 FLNB ANXA1 FAM149B1 SMC4 ARHGEF12 HSPG2 TTC1 SEC63 PRKAA1 DSPP MAP1B BRIP1 GDE1 WBP11 FAF1 NRSN2 GRB2 PLCD3 NTS DST CLPTM1L UIMC1
TPR PBX1 RSF1 TTLL10 ASXL2 FAM135A CDC25C UBAP2 KIF18B GFOD1 RRM1 CPEB2 IST1 FARP2 MRTFB NUP54 RPL19 ANKFY1 CLTA TOMM7 MYO1B NIN NAT14 NETO2 TMSB10
NUSAP1 PPP2R2C FADS2 MGAT5 MYL6 ANKRD17 CIP2A CERS6 TLE1 HNRNPU SMC1A PTBP1 PCDH9 LIMD1 TSKU PSMD14 NUDC CLPTM1 SECISBP2L PLP2 CYFIP1 DNAJC5 RO60 LRRFIP1 CENPE
CLASRP IDE DHCR7 TRPC4AP KATNBL1 EYA4 ADAR HSPA5 ANLN PPP6R2 PPP1R12A ADAM17 ACTG1 SRSF4 NRF1 DOCK10 CDC42SE2 PFN1 PRKDC DEK RBM47 PDIA4 DPEP2 MGST1 RSPO3
PEBP1 DIS3L2 KPNA4 MGME1 ABCC5 ALDH3A1 U2SURP MARCKS BTG1 ISG20L2 MAML3 SOS2 LARP1 MAGT1 SACS SETBP1 OS9 NCBP1 SPTBN2 KIF5B AFF4 GFOD2 HIBADH HUWE1 NPAS2
DDI2 POLR2A VPS13B MTCH2 UBE3B RBFOX3 TALDO1 PKP4 TIMM13 CDKAL1 RNASE12 KRT8 MKI67 IWS1 RPS24 TNPO1 FCHO2 LAMC1 RAB10 RPP25 STAU2 OSBPL3 MCM8 DLG1 TOP2A
MCM5 SBF2 RPL3 EIF2AK3 PCSK6 ACTN1 UBE2H URI1 HSP90B1 SRP72 HNRNPAB RNF43 GPR39 SOD1 ITM2B POTEF ATG10 ZNF451 EMC3 CLIP1 CLU RPL35 BCOR VPS72 RBBP6
ALDH1A1 SSRP1 TMED2 RACK1 NT5C3A PEAK1 KMT2A BDP1 MAP2K1 HNRNPA2B1 GOLPH3L TLN1 APLP2 UBE2G1 CSNK1G3 IQGAP1 ANXA5 SQLE GLG1 NR3C1 IGF1R WWOX TXNDC11 PRKCSH TAF1D
NRCAM GLS2 CTNNB1 P4HB CEP112 CCDC138 CNTLN JKAMP RPS3 RTN3 SDCCAG8 TPM3 ENAH MPRIP PSEN1 SLC35E1 POLE2 GPX2 HMMR MYH9 HSP90AA1 ANAPC16 ZNRF3 TFRC SCD
ALCAM TMEM263 MAP7 YWHAB PTGES2 FTL HSP90AB1 PDE4D DIAPH1 AKR1C2 WWC3 MLLT3 TOPBP1 TNS3 PTMS WDR20 ELOVL5 ESF1 N4BP1 SMG5 MPG YWHAZ TXNRD1 ARMH3 B4GALT5
BCL2L1 NCOR2 SEM1 NMT1 RPL37A BRCA1 MTOR MYO9B ERBIN TAGLN2 HSPD1 PABPC1 SMARCC1 PPP6R3 IDH1 ARPC2 TRIM56 TRMT61B RDX RAD23A PDZD8 NDUFA10 HSF1 SLC7A11 TCERG1
CANT1 PCNX2 ITGB4 CLTC TKT DCLK2 SLC38A1 ATP5MC1 DAG1 JAK1 PPP2R5E RPL5 PLEC SOS1 VKORC1L1 CDC50A RAB27B YBX1 CA12 POLR2E LAMP2 CYRIB HADHB PFKP DENND11
KPNB1 KRT7 UBE2J1 SLC7A5 NRP2 PIF1 RASSF7 FBXO42 RAB6A HOMER2 MYO19 ZRANB3 GCLM MARCHF6 CCND1 TAF7 EXT1 CENPB ECT2 UBE2E2 AIG1 NRIP1 TMBIM6 BCAT2 ZNF565
YWHAE NCAPD2 ABL1 FOXJ3 ACLY EIPR1 AHNAK2 OSBPL11 TNPO3 TTC28 ADNP MBOAT7 DDRGK1 PAFAH1B1 NDUFS4 IBTK DIP2B ABTB3 TNFRSF1A SNW1 PCLAF RRP1B HEATR1 RANBP17 TGIF1
RABGAP1L FOXN2 ACACA PHF20 ATAD2 RNF213 DDX17 RPN1 GPC1 PRICKLE2 FAM120A ZFAND3 SLC25A39 CFDP1 PLCH1 HAT1 PARD3 HDAC8 ARID5B ITPRID2 ENO1 TRERF1 ALG8 ERAL1 CEP170
EPC1 CDK12 EIF4B ZNF710 ZMYND8 MELK SGCD FAT1 PRICKLE1 COXFA4 EP400 EIF5B TAPBP TRAK1 AKR1B10 PHGDH EVA1C KPNA6 EIF4G1 LCOR CANX FTH1 PTPRG PDCD6IP NF2
PLEKHA5 KRT18 CEACAM6 SLC10A7 BAZ2B LPP PHF20L1 BICD1 FRMD8 RBM25 AGTPBP1 CAMSAP2 PTRH2 PPP1CB CATSPERB SMURF1 USP9X SPATS2 ASPM CEP350 AP2A2 PSMA5 EIF1 ATOX1 PPIB
ASPH SEPTIN9 CCT3 TBC1D14 LRIF1 NCOA7 PTGES3 WDFY1 UBTF RHOBTB1 CHLSN RNF168 CADM2 KIF21A USP1 ANXA11 AGGF1 GIT2 CENPK LYPLAL1 AGO2 TBC1D5 MYOF SOX9 DNM1
ZMPSTE24 WNK1 ALG12 SERBP1 CCT7 RBM15 RPS2 MSRB3 IRF2BPL PLD5 EPB41L4A CEMIP PIAS1 CHCHD2 NPEPPS PAXIP1 LY6E CALR KCNJ14 S100A10 DHX36 NPRL3 TBC1D31 RPL32 DMXL2
STAT1 BAZ1A DIAPH2 RPS16 PTBP3 CLMN PRAG1 NHSL1 RPRD2 PPFIBP2 CENPP RC3H1 KCNN4 IGSF11 LRRC23 FBXO16 RPL10A DCBLD2 PLOD2 AAK1 PIGU ELOVL6 MMS22L UGGT2 CAPN2

Down-regulated or lower (500):
ABCC2 ABCC3 ABCC4 ABHD2 ABTB2 ACBD3 ACBD6 ADGRA3 AFF1 AGAP1 AKAP12 AKAP9 AKR1B1 ALDH2 ALDH7A1 ANK3 ANKRD44 ANO6 ANTXR1 AOPEP APBB2 ARHGAP12 ARHGAP26 ARHGEF3 ARID1A
ARID1B ARID4B ARIH1 ASH1L ASXL1 ATE1 ATF7IP ATP1B3 ATP2A2 ATP5MC2 ATP6V0E1 ATXN1 ATXN2 ATXN3 AVL9 BABAM2 BAIAP2L1 BASP1 BBS9 BCAS3 BIRC6 BLTP3B BMPR1A BMPR1B BNIP2
BPTF BRAF BRWD3 BTBD7 CACNA1D CALD1 CAPNS1 CD151 CD55 CDC42BPA CDK13 CDKL5 CDYL CEBPZOS CFH CHMP4B CHORDC1 CKAP4 CLASP2 CLDN2 CLIP2 CMTM4 CNNM1 CNPY2 CNTNAP3
CNTNAP3B COBL COL4A5 COMMD1 COMMD10 COX6A1 COX7A2 CP CPT1A CRIM1 CSNK2A2 CST3 CTBP2 CTDSPL CTSL CUX1 CYB5B CYP24A1 CYSTM1 DAPK1 DCAF6 DDX10 DENND1A DHRS3 DHX29
DIPK1A DMWD DNAJC11 DNM3 DSTYK E2F3 EEF2K EEFSEC EFNA5 EGLN1 EHBP1 EIF4G3 ELF2 ELOF1 ENSA EPB41L2 EPDR1 EPS8 ERC2 ERMP1 ESYT2 ETV6 EXOC6B EZR FAM107B
FBXL17 FBXL5 FBXO11 FCHSD2 FGD6 FHL2 FIGN FILIP1 FLVCR1 FMNL2 FN1 FNBP1L FNDC3B FOSL1 FOXK2 FOXO1 FOXP1 FRMD5 FRYL FUBP3 GABRB3 GAREM1 GCC2 GINS1 GLIS3
GLYR1 GOLGA4 GOLGB1 GPATCH8 GPCPD1 GPRC5A GRAMD1A GRAMD1B GSK3B GTF2IRD1 HEATR5A HEATR5B HERC4 HIPK3 HKDC1 HLCS HNRNPC IGF2BP1 IGFBP3 IGFBP4 IMMP2L IP6K1 IPO7 IQCJ-SCHIP1 IREB2
IRS2 ITGA2 ITGA3 ITGB1 ITGB5 ITPR2 ITPRIPL2 JADE1 KANK1 KCNT2 KDELR2 KDM6A KLF5 KLHDC10 KMT2E KMT5B KNL1 KYNU LARGE1 LARP1B LARP4 LDHB LDLRAD4 LIMCH1 LITAF
LLGL2 LMNA LPGAT1 LRMDA LRP10 LRRK2 LTBP1 MAGED1 MAGI2 MAP4K3 MAP4K4 MAPK1IP1L MAPK6 MCM9 MCU MDM2 MED13 MED13L MED29 MEF2A MEGF8 MEIS3 MICU2 MIPOL1 MKLN1
MLPH MLXIP MOSMO MRPL13 MRPL48 MRRF MTA3 MTCL1 MTCL2 MTHFD1L MTUS1 MUC5B MUSK MYADM MYO15B MYO1E MYO9A MZF1 MZT2B N4BP2L2 NACC2 NAMPT NBEA NCOA2 NCOA3
NDUFS1 NF1 NFAT5 NINL NLGN4Y NOSTRIN NPLOC4 NQO1 NR4A2 NR6A1 NRG1 NRP1 NSD1 NT5C2 NTN4 NUCB1 NUCKS1 NUFIP2 NUP214 NUP98 OPHN1 P4HA1 PACS1 PACSIN2 PAPPA
PAPSS2 PARD3B PARP4 PCED1B PCGF6 PCMTD1 PCSK5 PDE3A PDE4B PDE7B PDE8A PDIA6 PDS5A PDXDC1 PER2 PGK1 PHACTR2 PHF21A PHLPP1 PIGN PIKFYVE PIP5K1A PLA2G4A PLA2R1 PLCB1
PLEKHA7 PM20D1 PMEPA1 PNPT1 POC1B POFUT3 POLK PON2 POU2F1 PPFIA1 PPIP5K2 PPP1CA PPP1R21 PPP1R9A PPP2R2A PPP6R1 PRDX5 PRKAR1B PRKAR2A PRKCA PRNP PRPF3 PRPF8 PRRC2B PSD3
PSMD11 PSMD5 PTER PTGR1 PTK2 PTPN3 PTPRA PTPRJ PTPRK PTPRM RAB11FIP3 RABGAP1 RAI1 RALGAPA1 RALGAPA2 RAPGEF1 RARB RARRES1 RBM33 RBM39 RBMS1 RCOR1 REEP3 RHEB RHOBTB3
RHPN2 RICTOR RIN2 RIOK3 RLF RNASE1 RNASEK RNF138 RNF145 RNF19A ROCK2 RORA RPL13A RPL18 RPN2 RPS11 RPS17 RPS19 RPTOR SAP30BP SASH1 SATB2 SCAI SEC11A SEMA3C
SENP6 SEPTIN6 SERINC3 SERINC5 SERPINE1 SETD2 SF3B1 SFTPA2 SFXN5 SGMS1 SHANK2 SIPA1L3 SLC16A4 SLC22A3 SLC25A43 SLC27A2 SLC2A3 SLC38A2 SLC3A2 SLMAP SMAD2 SMAD3 SMARCAD1 SMC3 SMCHD1
SMIM44 SND1 SNX9 SOAT1 SPECC1 SPG11 SPTBN1 SQSTM1 SRFBP1 SRPK2 SRSF10 ST6GAL2 STAT5B STIP1 STK39 STRN STXBP5 SUCLG2 SVIL SYNJ2 TACC2 TAOK1 TBC1D8 TBK1 TBL1X
TCOF1 TENT4B TFPI TGOLN2 THRAP3 THSD4 TIPARP TJP1 TMC5 TMED10 TMEM123 TMEM245 TMEM41B TMEM87A TNFRSF21 TNPO2 TNRC18 TNRC6B TOP1 TP53BP2 TP63 TPM1 TPM4 TPT1 TPX2
TRAM2 TRAPPC12 TRAPPC8 TRIM33 TRIM37 TRIO TRPM7 TSEN2 TTC17 TTC7A TUBB UBAP1 UBC UBE2B UBE2K UBE2R2 UBE3C UBR5 UBXN4 USP34 USP36 USP47 USP8 UTP6 UTY
VCAN VCP VDAC2 VPS41 VTI1A VWA8 WAPL WBP1L WDR44 WNT7B WSB1 XIAP XPNPEP3 XPR1 YIPF4 ZBTB1 ZBTB20 ZCCHC7 ZFAND6 ZFC3H1 ZNF280D ZNF398 ZSWIM5 ZSWIM6 ZSWIM7
